Organism: Homo sapiens
Source: Harmonizome dataset LINCS L1000 CMAP Signatures of Differentially Expressed Genes for Small Molecules
Set type: small molecule perturbation
Association: gene-small molecule associations by differential expression of gene following small molecule perturbation
Measurement: gene expression by L1000 assay

Increased expression (27):
CDKN1B ADD3 STS AURKA INSIG1 GPM6B PPP1R16B ARG2 1060P11.3 CRABP1 SC5D NDC80 MAN1A1 FABP4 TFPI CELF2 CDC25B NUSAP1 TIMP3 SPINK1 STXBP2 PHGDH TUBB2A SKAP2 CYFIP2
TUBB2B PEG10

Decreased expression (61):
TCIM, ALDH3A1, PHLDA2, GPRC5A, MYO10, ALDH1A3, TARBP1, HLA-DMB, TM4SF1, GCLM, ABCC3, PLAUR, AMPD3, DUSP5, WFDC2, CP, PLAU, DCBLD2, CDH6, MALL, TGFA, RASA1, LAMC2, CAPG, CD44,
EPCAM, NPY, CHST15, IER3, GCLC, TSC22D1, S100A2, EPHA2, SOX9, EREG, MET, CCND1, F3, LIF, MX1, AKR1B10, ZNF365, KLF10, FOSL1, TNC, LOC100505650, PDP1, ELK3, SEL1L3, SFN,
AMIGO2, FAS, PRKCD, PSMD2, DUSP4, MYC, MUC16, DUSP6, MAPK13, HMGA2, ITPR3

Gene list: BRD-K59369769_N-(4-(4-(3-methyl-1H-pyrazol-5-ylamino)-6-(4-methylpiperazin-1-yl)pyrimidin-2-ylthio)phenyl)cyclopropanecarboxamide VX-680_HA1E_6.0_h_10.0_um
